Organism: Mus musculus
Source: Enrichr library HDSigDB Mouse 2021
Set type: gene signatures collected for Huntington's disease research
Resource: https://www.hdinhd.org/

Genes (460):
Abca1, Abhd10, Acadl, Acss2, Actr10, Adamts1, Adamtsl5, Adipor1, Agpat1, Agps, Aif1, Aldh1l2, Aldh4a1, Angptl2, Ano6, Antkmt, Ap2a1, Ap2m1, Ap3b1, Apeh, Aph1a, Apobec1, Apoe, Appl2, Arpc1b,
Arpc4, Asb6, Aspscr1, Atf4, Atg4b, Atp6v1c1, Atp6v1f, B2m, Banf1, Bhlhe40, Blvra, Bnip3l, Bola2, Bpnt2, Bysl, C1qb, C1qbp, Calm2, Calr, Camk1, Canx, Capns1, Capza1, Capza2, Casp2,
Cat, Ccnh, Cct8, Cd37, Cdc34, Cdc37, Cdc42se1, Cers5, Chd1l, Chuk, Clasrp, Clic4, Clptm1, Cndp2, Cnot1, Cnpy2, Commd4, Commd9, Comt, Coq4, Cox4i1, Cox6c, Cox8a, Ctnna1, Ctnnb1,
Ctsa, Ctsb, Ctsd, Ctsk, Ctsl, Ctss, Ctsz, Cyb5r3, Cyp27a1, Cyria, Cyth1, Czib, Dbi, Dctn6, Ddx17, Ddx20, Ddx3x, Ddx5, Dgcr2, Dnajb11, Dnajc22, Dnttip2, Dpm2, Drosha, Dst,
Dtx3, Dusp12, Dynlrb1, Ecm1, Eef1b2, Eif2s1, Eif2s2, Eif3b, Eif3c, Eif3m, Eif4e, Eif5a, Eloa, Elp2, Entr1, Erp44, Esd, Ets2, Exosc9, Eya3, Fabp5, Fau, Fem1a, Fip1l1, Fis1,
Frrs1, Fth1, Fuca2, G3bp2, Gadd45b, Gas6, Gba2, Gbp2b, Gde1, Ghdc, Ghitm, Glrx3, Gmppa, Gnai2, Gnb2, Gng2, Gngt2, Gnl1, Gnptg, Gns, Gpkow, Gpnmb, Gpr107, Gpx1, Grn,
Gsto1, Gusb, Hbs1l, Hcls1, Hdlbp, Hexa, Higd1a, Hmgcs1, Hnrnpa3, Hnrnpl, Hp1bp3, Hps1, Hsbp1, Hsp90aa1, Hsp90ab1, Hspa8, Hspd1, Hspe1-rs1, Hypk, Iah1, Idh1, Idh3b, Ift46, Ik, Ing1,
Inpp5b, Ints4, Ipo5, Itgax, Ivns1abp, Jak1, Kat2b, Kcmf1, Klc1, Klhl28, Lamp1, Laptm4a, Large1, Las1l, Limd2, Lime1, Llph, Lpcat3, Lpl, Lrch4, Lrp1, Lrp12, Lrpap1, Luc7l, Luc7l3,
Map2k5, Mat2a, Mcrs1, Med24, Med4, Meis3, Mff, Mfsd1, Mgst1, Miga1, Mmaa, Mrc1, Mrpl53, Mrps2, Mrps7, Msn, Mtch1, Mtpn, Myo5a, Naa80, Naca, Nagk, Naxd, Naxe, Ncstn,
Ndufa5, Ndufa8, Ndufb2, Nfx1, Nme2, Nol12, Nop16, Nop56, Npm1, Nr2f1, Nub1, Nucb1, Nup214, Nusap1, Os9, Ovca2, Oxct1, Pabpc1, Parp1, Pcdhgc4, Pcyt2, Pde1b, Pdrg1, Pf4, Pfdn5,
Pfdn6, Pgam1, Pgd, Phlda3, Pik3ca, Pisd, Pkm, Pld4, Plin3, Plp2, Plxna1, Pmpca, Poll, Polr1d, Polr2j, Pomgnt1, Pop4, Por, Ppia, Ppie, Ppif, Ppp1r9b, Ppp6r3, Ppt1, Prdx1,
Prdx5, Prelid1, Prim2, Prkar1a, Prkcd, Prkch, Prpf31, Prpf6, Prss50, Psma7, Psmb7, Psmc1, Psmc3, Psmc5, Psmd2, Psmd4, Psmd7, Psmd8, Psme1, Pstpip1, Ptk2b, Ptprc, Pttg1, Pxmp4, R3hdm4,
Ralb, Rbm19, Rbm25, Retreg2, Rgs19, Rhbdd1, Rhbdf2, Rhoc, Rhoq, Ripk1, Rnf126, Rnf14, Rnf167, Rnf181, Rnf220, Rpa1, Rpf2, Rpl10-ps3, Rpl10a, Rpl11, Rpl12, Rpl13, Rpl13a, Rpl14, Rpl15,
Rpl19, Rpl21, Rpl23, Rpl24, Rpl26, Rpl27a, Rpl3, Rpl30, Rpl31, Rpl32, Rpl35a, Rpl35rt, Rpl36, Rpl36al, Rpl37rt, Rpl6, Rpl7, Rpl7a, Rpl8, Rpl9, Rplp0, Rplp1rt, Rps12, Rps15a, Rps16,
Rps18, Rps19, Rps20, Rps23, Rps24, Rps27a, Rps29, Rps3, Rps4x, Rps5, Rps6, Rps7, Rps8, Rtkn, Rtn3, S100a1, S100a6, Sap18, Sat1, Selenof, Setd3, Sfxn3, Shisa5, Sidt2, Siglecl2,
Slc25a10, Slc25a35, Slc25a37, Slc31a2, Slc37a2, Slc52a2, Slc6a6, Slf2, Smarcd1, Snrpa, Snrpb2, Snx17, Soat1, Spi1, Spp1, Sppl2b, Srrm1, Srsf6, Ssu72, Stam, Stat3, Sugp1, Susd6, Swi5, Syf2,
Tacc2, Tagln2, Tbc1d13, Tbc1d23, Tbc1d9, Tcirg1, Tgif1, Thrap3, Tia1, Timm10b, Timm44, Timm8b, Timp2, Tlr7, Tm4sf5, Tm9sf4, Tmed1, Tmed10, Tmem183a, Tmem19, Tmsb4x, Tnfaip2, Tob2, Tomm22, Tor1aip2,
Tor3a, Tpd52l2, Tpi1, Tpt1, Trappc12, Trappc2l, Trim28, Tsen15, Ttl, Tyrobp, Uba2, Uba52, Ubc, Ube2b, Ube2c, Ube2i, Ube2l3, Uchl1, Uhrf1, Uqcr11, Uqcrh, Usp25, Usp4, Uxs1, Vdac1,
Vps8, Wdfy1, Wdr4, Wdr45, Wdr59, Wdr6, Wrnip1, Ywhae, Zcchc17, Zgpat

Gene list: ABeta-induced Microglial Genes PMID14612454
Study: PMID:14612454
